Recycling endosome/trans-Golgi Network Protein Composition PMID16615899
Homo sapiens, Enrichr library HDSigDB Human 2021

Study: PMID:16615899
Set type: gene signatures collected for Huntington's disease research
Resource: https://www.hdinhd.org/

Genes (308):
ABCA6, ABCG2, ACAA1, ACACB, ACOX2, ACTR1A, ACTR2, ACTR3, AK2, AK4, AK4P3, AKR1C1, AKR1C2, AKR1C3, AKR1C4, ALB, ALDH8A1, ANPEP, AP1B1, AP1G1, AP1M1, AP1S1, AP3B1, APOA1, APOC3,
ARF1, ARF4, ARG1, ARPC2, ARPC3, ARPC5, ASPDH, ATP6V0D1, ATP6V1A, B2M, BCAP31, BTF3L4, C3, C8G, CAPRIN1, CAPZA1, CAPZA2, CAT, CCT2, CCT7, CCT8, CDV3, CES3, CFB, CLEC4F,
CLINT1, CLU, CLUH, CNN3, COPA, COPB2, COPE, COPG1, CPS1, CRYZ, CTH, CTNNA1, CYP2A13, CYP2A6, CYP2A7, CYP2C18, CYP2C19, CYP2C23P, CYP2C9, CYP2D6, CYP2D7, CYP2E1, CYP4V2, CYP51A1, DDX3X,
DDX3Y, DDX5, DDX6, DECR2, DNAJA2, DNAJC13, DNM1, DNM2, DNM3, DPP4, DRG1, DTX3L, DYNC1H1, EEF1A1, EEF1A1P5, EEF1A2, EEF2, EGFR, EHD1, EHD3, EIF2A, EIF2S1, EIF2S2, EIF4E, EIF4G1,
EIF4G3, EIF5A, EIF5AL1, ENPP4, ETF1, FAH, FARSA, FARSB, FCGRT, FH, FKBP3, G3BP1, GC, GCN1, GLUL, GMPPB, GNB1, GNB2, GPD1, GSTA1, GSTA2, GSTA3, GSTA5, HGD, HNRNPA2B1,
HNRNPC, HNRNPCL1, HNRNPCL2, HNRNPCL4, HNRNPD, HNRNPF, HNRNPU, HP, HPR, HPX, HRG, HSD11B1, HSD17B11, HSD17B13, HSD17B4, HSD17B6, HSPA1A, HSPA1B, HSPA1L, IFITM1, IFITM2, IFITM3, IGF2R, IQGAP2, KMO,
KRAS, KRT72, KRT73, KRT79, LAMP2, LAMTOR1, LASP1, LDLR, LRBA, METAP1, METAP2, MRC1, MSN, MT-CO2, MTHFD1, MYH9, NAA50, NAALADL2, NACA, NAPA, NCSTN, NIT1, NPM1, NUCLEOLIN, NUDT7,
OLA1, PA2G4, PABPC1, PABPC3, PABPC4, PAICS, PAPSS2, PCBP2, PCYOX1, PDLIM5, PI4K2A, PIGR, PRDX1, PRDX2, PRDX4, PRPS1, PRPSAP1, PTBP1, PURA, PURB, PZP, RAB14, RAB18, RAB2A, RAB35,
RAB4A, RAB4B, RAB6A, RAB6C, RAB6D, RAB7A, RAB8A, RALA, RALB, RAP1A, RBP4, RDH16, RDX, RPL10A, RPL11, RPL12, RPL13A, RPL15, RPL18, RPL22, RPL23A, RPL24, RPL27, RPL27A, RPL28,
RPL30, RPL31, RPL32, RPL34, RPL36, RPL36A, RPL36AL, RPL4, RPL5, RPL6, RPL7, RPL8, RPL9, RPLP0, RPLP0P6, RPS10, RPS11, RPS12, RPS14, RPS18, RPS19, RPS2, RPS23, RPS25, RPS28,
RPS7, RPS8, RPSA, RPSA2, RTCB, RTRAF, SCAMP3, SCFD1, SEC13, SEC22B, SEC23B, SEC24A, SEC31A, SEPHS2, SEPSECS, SEPTIN11, SERBP1, SLC27A2, SNRPD3, SNX9, SRSF2, STBD1, STX12, STX16, STX7,
SURF4, TCP1, TDO2, TF, TFR2, TKT, TLN1, TMED9, TSLIG3A, TTC36, UBAP2L, UFD1, UGP2, UGT2B10, UGT2B11, UGT2B15, UGT2B17, UGT2B28, UGT2B4, UGT2B7, UPF1, USP10, VAMP7, VDAC3, VPS35,
VPS35L, VPS45, WASHC3, WASHC4, WDR1, XDH, YBX1, ZNF880
